Organism: Homo sapiens
Source: Harmonizome dataset LINCS L1000 CMAP Chemical Perturbation Consensus Signatures
Set type: small molecule perturbation
Association: gene-small molecule associations by differential expression of gene following small molecule perturbation
Measurement: gene expression by L1000 assay

Increased expression (39):
EXPH5 PLCB3 RBM12B PRLR SLC35B1 MAPKAPK3 GAD1 ID4 PLS1 ATMIN SLC26A2 ENOSF1 NFATC3 S100A5 TMEM209 GLUD1 BIRC7 PTPN3 RPS5 ALDH5A1 C5AR2 SPOP PPP1R3C AGER ZG16
TSPYL1 KLHL1 GRAP2 PCMTD2 EMP2 GUCA1B ENTPD5 PSMB4 CLDN4 MATN4 CHRNG ALDOA KLF3-AS1 YES1

Decreased expression (58):
- TOPBP1 (DNA topoisomerase II binding protein 1)
- METRN (meteorin, glial cell differentiation regulator)
- JMJD6 (jumonji domain containing 6, arginine demethylase and lysine hydroxylase)
- WDR33 (WD repeat domain 33)
- RNH1 (ribonuclease/angiogenin inhibitor 1)
- FBXO11 (F-box protein 11)
- PCNA (proliferating cell nuclear antigen)
- RHOG (ras homolog family member G)
- PARP11 (poly(ADP-ribose) polymerase family member 11)
- CEP63 (centrosomal protein 63)
- UBA5 (ubiquitin like modifier activating enzyme 5)
- PAX5 (paired box 5)
- ATR (ATR checkpoint kinase)
- SMCP (sperm mitochondria associated cysteine rich protein)
- VDAC1 (voltage dependent anion channel 1)
- RASGRP3 (RAS guanyl releasing protein 3)
- ADAM5 (ADAM metallopeptidase domain 5 (pseudogene))
- IL21R (interleukin 21 receptor)
- CAMTA1 (calmodulin binding transcription activator 1)
- MTAP (methylthioadenosine phosphorylase)
- CFP (complement factor properdin)
- DR1 (down-regulator of transcription 1)
- DCX (doublecortin)
- SLC15A3 (solute carrier family 15 member 3)
- SRPRB (SRP receptor subunit beta)
- IMMT (inner membrane mitochondrial protein)
- RAB8B (RAB8B, member RAS oncogene family)
- PNKP (polynucleotide kinase 3'-phosphatase)
- GNA13 (G protein subunit alpha 13)
- MEX3D (mex-3 RNA binding family member D)
- RAB33A (RAB33A, member RAS oncogene family)
- FBXO22 (F-box protein 22)
- RASSF2 (Ras association domain family member 2)
- ZNF467 (zinc finger protein 467)
- CSF2RA (colony stimulating factor 2 receptor subunit alpha)
- HCLS1 (hematopoietic cell-specific Lyn substrate 1)
- ADGRL3 (adhesion G protein-coupled receptor L3)
- KIF2A (kinesin family member 2A)
- SPEN (spen family transcriptional repressor)
- PSORS1C1 (psoriasis susceptibility 1 candidate 1)
- ANKLE2 (ankyrin repeat and LEM domain containing 2)
- NR2F1 (nuclear receptor subfamily 2 group F member 1)
- SNN (stannin)
- YEATS2 (YEATS domain containing 2)
- RNF7 (ring finger protein 7)
- RNF4 (ring finger protein 4)
- AIM2 (absent in melanoma 2)
- PLOD1 (procollagen-lysine,2-oxoglutarate 5-dioxygenase 1)
- OPRPN (opiorphin prepropeptide)
- SNUPN (snurportin 1)
- EGFL6 (EGF like domain multiple 6)
- RALB (RAS like proto-oncogene B)
- PGAP2 (post-GPI attachment to proteins 2)
- GRK4 (G protein-coupled receptor kinase 4)
- MS4A1 (membrane spanning 4-domains A1)
- ELOVL2 (ELOVL fatty acid elongase 2)
- TIMM9 (translocase of inner mitochondrial membrane 9)
- RFC4 (replication factor C subunit 4)

Set: BRD-K65898110
